CPC006 CL34 6H-BRD-K81473043-0.35
Homo sapiens, Enrichr library LINCS L1000 Chem Pert

Set type: genes differentially expressed after treatment with a drug or compound
Resource: https://clue.io/

Up-regulated or higher (80):
- LPCAT4 (lysophosphatidylcholine acyltransferase 4)
- BHMT2 (betaine--homocysteine S-methyltransferase 2)
- CDKN2A (cyclin dependent kinase inhibitor 2A)
- IDUA (alpha-L-iduronidase)
- CYP2W1 (cytochrome P450 family 2 subfamily W member 1)
- TMEM258 (transmembrane protein 258)
- RNMT (RNA guanine-7 methyltransferase)
- ZNF586 (zinc finger protein 586)
- MBNL2 (muscleblind like splicing regulator 2)
- MELK (maternal embryonic leucine zipper kinase)
- DSC2 (desmocollin 2)
- FAM53B (family with sequence similarity 53 member B)
- BTF3 (basic transcription factor 3)
- ARHGAP25 (Rho GTPase activating protein 25)
- CSHL1 (chorionic somatomammotropin hormone like 1)
- ASRGL1 (asparaginase and isoaspartyl peptidase 1)
- PHGDH (phosphoglycerate dehydrogenase)
- GABRP (gamma-aminobutyric acid type A receptor subunit pi)
- EDA (ectodysplasin A)
- CDT1 (chromatin licensing and DNA replication factor 1)
- HSPH1 (heat shock protein family H (Hsp110) member 1)
- WIPI1 (WD repeat domain, phosphoinositide interacting 1)
- CDHR1 (cadherin related family member 1)
- FAM30A (family with sequence similarity 30 member A)
- NOP14-AS1 (NOP14 antisense RNA 1)
- CDH4 (cadherin 4)
- EML3 (EMAP like 3)
- GHITM (growth hormone inducible transmembrane protein)
- ADAP1 (ArfGAP with dual PH domains 1)
- ZNF821 (zinc finger protein 821)
- H1-1 (H1.1 linker histone, cluster member)
- C6orf62 (chromosome 6 open reading frame 62)
- ADH5 (alcohol dehydrogenase 5 (class III), chi polypeptide)
- CEP170 (centrosomal protein 170)
- CCHCR1 (coiled-coil alpha-helical rod protein 1)
- SNCA (synuclein alpha)
- ATP2B4 (ATPase plasma membrane Ca2+ transporting 4)
- DYNC2LI1 (dynein cytoplasmic 2 light intermediate chain 1)
- CTDP1 (CTD phosphatase 1)
- RASGRP2 (RAS guanyl releasing protein 2)
- STIMATE (STIM activating enhancer)
- CCDC85B (coiled-coil domain containing 85B)
- CA5BP1 (carbonic anhydrase 5B pseudogene 1)
- SMARCD2 (SWI/SNF related BAF chromatin remodeling complex subunit D2)
- FDPS (farnesyl diphosphate synthase)
- HFE (homeostatic iron regulator)
- SMYD3 (SET and MYND domain containing 3)
- KLHL22 (kelch like family member 22)
- AAK1 (AP2 associated kinase 1)
- ATP6V0A2 (ATPase H+ transporting V0 subunit a2)
- BEX4 (brain expressed X-linked 4)
- INPP5B (inositol polyphosphate-5-phosphatase B)
- PLEKHH3 (pleckstrin homology, MyTH4 and FERM domain containing H3)
- JMJD6 (jumonji domain containing 6, arginine demethylase and lysine hydroxylase)
- ABCA2 (ATP binding cassette subfamily A member 2)
- ASCC1 (activating signal cointegrator 1 complex subunit 1)
- ZNF83 (zinc finger protein 83)
- DCAF6 (DDB1 and CUL4 associated factor 6)
- ARL2BP (ARF like GTPase 2 binding protein)
- CALM1 (calmodulin 1)
- HSP90B1 (heat shock protein 90 beta family member 1)
- RITA1 (RBPJ interacting and tubulin associated 1)
- MPC2 (mitochondrial pyruvate carrier 2)
- DICER1 (dicer 1, ribonuclease III)
- HADHA (hydroxyacyl-CoA dehydrogenase trifunctional multienzyme complex subunit alpha)
- MAP4K5 (mitogen-activated protein kinase kinase kinase kinase 5)
- PNOC (prepronociceptin)
- CCDC25 (coiled-coil domain containing 25)
- HAX1 (HCLS1 associated protein X-1)
- CEACAM5 (CEA cell adhesion molecule 5)
- ABCD3 (ATP binding cassette subfamily D member 3)
- CASP6 (caspase 6)
- BSPRY (B-box and SPRY domain containing)
- POLG2 (DNA polymerase gamma 2, accessory subunit)
- BOP1 (BOP1 ribosomal biogenesis factor)
- NTRK2 (neurotrophic receptor tyrosine kinase 2)
- DCAF11 (DDB1 and CUL4 associated factor 11)
- CASP10 (caspase 10)
- RAB4A (RAB4A, member RAS oncogene family)
- CCNC (cyclin C)

Down-regulated or lower (67):
AAGAB, AMDHD2, ANK2, ANPEP, APOE, ATP2C1, BBIP1, BBS4, BCLAF1, BNIP3, C3, CA4, CACNA1I, CAPG, CARMIL1, CDC40, CEP290, CEP83, CTDSP2, CUL4B, CYB561, DAP, DBH, DBP, DDR1,
DNAH3, DNAH9, DUSP6, ECPAS, FAM149B1, FEZ2, FGA, GABRR2, GATA3, GCLC, GNAT1, GPR137, GZMA, IL16, JADE2, KAZN, KIAA0319L, LAMA5, LPGAT1, MAGOHB, MEAK7, PLSCR2, PLXDC1, POLR1HASP, PPP1R17,
RPL10L, SEC13, SIKE1, SLC22A1, SLC3A2, TGM1, XK, YWHAE, ZNF839, ZNF84, ZNF93, ZNRF4, ZP2, ZRSR2, ZSCAN12, ZYX, ZZEF1
